Organism: Homo sapiens
Source: Harmonizome dataset NIBR DRUG-seq U2OS MoA Box Gene Expression Profiles
Set type: drug perturbation
Association: gene-drug perturbation associations by differential expression of gene following drug perturbation
Measurement: gene expression by RNA-seq

Increased expression (4):
- MTHFD1 (methylenetetrahydrofolate dehydrogenase, cyclohydrolase and formyltetrahydrofolate synthetase 1)
- DDX5 (DEAD-box helicase 5)
- CDKN3 (cyclin dependent kinase inhibitor 3)
- PGP (phosphoglycolate phosphatase)

Decreased expression (1):
MBLAC1

Set: CA-66-GI09_0.1uM
Dose=0.1uM, 3-(3,4-Dimethoxyphenyl)-1-prop-2-enyl-7-(trifluoromethyl)indazole, Aryl hydrocarbon receptor modulator targeting AHR (Novartis, 123221518)
Link: https://pubchem.ncbi.nlm.nih.gov/compound/123221518
